BA-15-LA22_0.1uM
Homo sapiens, Harmonizome dataset NIBR DRUG-seq U2OS MoA Box Gene Expression Profiles

Dose=0.1uM (Novartis)

Set type: drug perturbation
Association: gene-drug perturbation associations by differential expression of gene following drug perturbation
Measurement: gene expression by RNA-seq

Increased expression (77):
NPC2 RPL27A GSN RPL23 CXCL14 RPL32 RPS11 RPL34 ALDH7A1 LCMT1 BEST1 RPS17 RPS12 BRWD3 RPS29 FN1 RPS13 RPS24 IGFBP5 RPL23A RPS28 KRT14 MAGED1 CCN2 HBP1
ENC1 RPL31 LMCD1 IGFBP7 ZFP36L1 TMSB15B NNMT SYF2 TMPO FXYD6-FXYD2 RPL10A COMMD6 RNPS1 IP6K2 RPS27A ZCCHC24 MED28 SARAF TM4SF1 SRP14 PCLAF RPS4X RPS8 RPS3A RPLP0
ZNF90 CLNS1A MCL1 CDC42 POLR1D ACOT2 UQCRQ UACA SERPINB6 NEK1 CHMP1B CAMK2N1 SAR1A KRT15 SF3B6 SOX9 C12orf57 RPL5 NREP CXCL3 TAF7 BNIP3L ITPR2 PDCD7 RPS18
RPL35 DPYSL3

Decreased expression (586):
KRT81, SRMS, BMP4, TXNRD2, PSMD3, TAGLN2, EDN2, OAZ1, TK1, EIF4EBP1, PPP1R14B, PDLIM2, CAVIN1, METTL26, LIMK2, TAF15, KRT80, ANKRD9, LMNA, TUBB6, ANKS3, ADGRB2, PTGES3L-AARSD1, ZNF444, IFRD2,
AP1M2, NUTF2, YDJC, AP1S1, REXO2, POLL, ATF4, RPS2, MYBL2, SLC25A39, PTGES2, RHOC, SH3BGRL3, TXNL4A, CENPX, RALY, MED15, CSRP1, SMG9, RPS19BP1, RNF216, MRPS25, LMNB2, MRPL13, ARHGDIA,
TNFRSF12A, OTUB1, CD151, PLEKHJ1, POLR1E, FPGS, NDUFAF8, NR2C2AP, TIMM13, RHPN2, JPT1, STUB1, CASKIN2, MAPK8IP1, ATG4D, NOC2L, SELENOW, MZT2B, CAPNS1, MRPS26, RPL29, TINAGL1, SLC35C1, MISP, SLC25A1,
ENO1, GPX4, PAWR, INPP5J, CARD10, FSTL3, TXN2, ASB1, SLC1A5, PRR5, AGPAT1, NPPB, METTL21A, GPC1, PPP1R12C, PARVA, PRELID1, TUBB, AURKAIP1, YKT6, AHCY, YJU2, FKBP4, PXYLP1, SAC3D1,
TSPO, BAD, ELOF1, NR2F6, QTRT1, MZT2A, SUV39H1, CDT1, GNB2, SNAPC1, TPI1, SLC39A13, TMEM109, HRAS, SNRPB, SLC7A5, SAP30, CNN2, CISD3, GPS1, TMUB1, ARFGAP1, C19orf33, SDF2L1, MCRIP2,
THAP4, EDC4, MRPS34, ANTKMT, STOML1, TMEM160, GADD45GIP1, CD320, SLC52A2, MMP24, UBE2M, LIMS2, CDC34, TIMM50, USF2, NCS1, TCF15, LBHD1, CYB5R3, C11orf68, MFSD2B, MPST, ADRM1, CCDC85B, ZCCHC14,
FDXR, NME4, MT1E, GSG1, TRIM33, SLC12A4, RAB5C, PYCR1, RANGAP1, PEA15, NF2, EIF6, CCND3, LRWD1, THAP7, GUK1, LSM10, RPSA, ZYX, SLC27A4, RASSF7, MFSD12, SETD5, MYOF, TAGLN,
MLF2, ABL2, ATP5F1D, HMBS, PREX1, TUBA4A, CPA4, CNN1, CARHSP1, PHB2, POP7, COMMD9, SMTN, WDR76, MFN2, SSR2, SEPTIN9, SZRD1, GNA11, MYL9, USP4, PIP4P1, DGKZ, TGM1, MAB21L4,
EIF3I, DPP7, PPP1CA, COTL1, HSPBP1, CCDC85C, TTC7A, DRAP1, HACL2, TLE5, NUP188, SGTA, NAV1, PKMYT1, PACSIN3, INTS1, DPP9, PPP1R35, LOXL2, ADA, PUS1, ARVCF, ATP6V0C, NUBP2, DVL1,
SELENOM, DPF1, ELOVL1, BUD23, TUSC2, PLIN3, CRYBG2, CALR, PFN1, ATP1A4, DDX54, KRI1, PRMT1, ZNF598, PGP, MSRB1, AUP1, FSCN1, GPR162, MTA1, MYO19, MRPL30, DTYMK, APEH, MYDGF,
TMEM141, TBC1D22A, ABI3, TRIM58, CAV1, ASCC3, PTMS, BLOC1S1, GAS2L1, EML3, TRIP10, LOC112694756, OPA3, GRID1, ISOC2, MRPL55, RUBCN, MRPS2, ZMYND19, ANKRD2, CISD1, CCNI, RDH11, MEGF8, MTCH1,
TEDC1, HS6ST1, SLC2A4RG, OAZ2, SMOX, HAX1, KDELR1, CCDC86, MGLL, MPDU1, ZNF404, TUBA3C, SRRM5, SH3RF2, TMED1, INPP4B, JDP2, PVR, STRN4, CDPF1, DHCR24, TOR4A, PGAM5, MTFP1, AP2S1,
RPL4, ATP5ME, IGSF8, SYTL3, TMEM161A, PDAP1, THAP3, NPM3, NAPSA, SACK1G, SLC35E3, RECQL4, EEF1AKMT2, RIC8A, SIGMAR1, HCFC1R1, NHP2, DCPS, CALM3, DCAF5, EHD1, TPD52L2, PELP1, FGF21, CHAC1,
DOLPP1, CLPTM1L, OGFR, TAX1BP3, SERF2, DRC10, PDE10A, TBL3, NDUFC2-KCTD14, OXLD1, POFUT4, SDC1, HSF1, CDC42EP1, ECSIT, DAG1, PSME3, POLDIP2, KCNMA1, SAE1, PHLDA3, RNASEH1, CD70, B4GALT2, EIF4G1,
RCC1L, PSMD8, ANAPC11, HMOX2, CNOT9, PRMT5, TARDBP, SSX2IP, PRR11, MAPRE1, IFFO1, PLP2, UBL4A, MRTO4, NUDT1, IPO4, GPAA1, INO80B, EIF3G, PPP2R5B, RPL8, MRPL11, C1orf35, TMED9, PRRT3,
JPT2, MVB12B, ABHD12, TREX2, BAX, CKB, EXOSC5, NINJ1, TEDC2, HSPB8, TRADD, MRPL23, JSRP1, KCTD5, BOK, SMIM10L1, RHBDF1, GGA2, DHCR7, MICALL1, GALE, BOLA1, SNX17, CHLSN, RRP12,
ETF1, RAB11FIP1, POLR2E, LY6E, TUBB2B, PLCD3, ADI1, ABL1, LRFN1, EDARADD, FOXM1, YBX3, PMPCA, AP1B1, PSEN2, ZNF787, MAD2L1BP, ANKRD52, SLC39A3, SND1, NCLN, TANK, DPAGT1, FLII, CLSPN,
EEF2KMT, ZHX3, ACTN4, TMEM63B, TSTD1, PFDN1, UNC13D, RASSF1, BCL7C, COPS7B, DEF8, IKBKG, CYTH3, ARMC6, NKIRAS2, RRP7A, TMEM200C, PTPN1, PARP12, LRRN2, CCT3, ALKBH4, RFC2, VCP, EEF2,
CIAO3, TXNL4B, EFTUD2, SH3BP1, MRPS18A, ATAD3A, BAG6, RPS6KA4, CYB561A3, PABPC4, NUDCD2, WDR55, GLIS2, MRPS15, PCYT2, CLTB, PKM, PRR5L, TOE1, TEX261, SHMT2, NEK6, ZNF580, MCAM, NEURL1B,
SNRNP70, MRPL52, MTX3, SARDH, PIAS4, PPP5C, SSNA1, UBTF, TUFT1, VEGFB, RBCK1, SLC2A1, ECE1, CELSR3, YIF1A, SH3GLB2, C1orf122, PMF1-BGLAP, CTDNEP1, MRPL37, LAMA5, TSPAN4, PRKAB2, PTPRA, CTU1,
MRPL12, SNRNP200, UBL7, E2F1, LINC02762, SLC75A1, EXOSC4, KIF24, PHF8, TMEM143, WDR43, PXMP2, RASD2, CEP131, CDK10, DDIT3, DHX37, PREB, GTF2IRD1, MAN2B2, MRPL4, GFOD2, TBC1D22B, MCF2L, RASGRP2,
TSEN15, CPSF4, THG1L, CNRIP1, HMGA1, KCMF1, GRINA, PDE6D, GTF3C1, NELFB, STX4, MTA2, MMP23B, NME1, GTF2F1, PRPF31, MRPL14, FADS2, DCTPP1, GTF3C5, TOP3A, KISS1, PEX14, FAM241B, WNT10A,
NECTIN2, VPS72, ADORA1, ENO2, AATF, GIPC1, ACACA, CCHCR1, ANKRD27, ALPP, RAB15, SMDT1, KIAA0930, NSFL1C, ACTR5, CALB2, LAYN, HSPA1B, HSPB1, TRMU, ARL2, TREX1, MTX2, WDR62, TNNT2,
MZF1, TRAF4, PKP3, SAA2, MRPL20, VOPP1, CSTF2, TNFAIP8L2-SCNM1, CBX8, AP5Z1, JRK
